Dapagliflozin ((2S)-1,2-propanediol, hydrate)_J82
Homo sapiens, Harmonizome dataset Tahoe Therapeutics Tahoe 100M Perturbation Atlas

Dapagliflozin ((2S)-1,2-propanediol, hydrate) perturbation in J82 cell line (Tahoe Therapeutics)

Set type: drug perturbation
Association: gene-drug perturbation associations by differential expression of gene following drug perturbation
Measurement: gene expression by RNA-seq

Increased expression (100):
- SERPINE1 (serpin family E member 1)
- FN1 (fibronectin 1)
- TRIO (trio Rho guanine nucleotide exchange factor)
- MYH9 (myosin heavy chain 9)
- EXT1 (exostosin glycosyltransferase 1)
- NAV2 (neuron navigator 2)
- PHACTR1 (phosphatase and actin regulator 1)
- COL5A1 (collagen type V alpha 1 chain)
- NALF1 (NALCN channel auxiliary factor 1)
- ADM (adrenomedullin)
- ABCA1 (ATP binding cassette subfamily A member 1)
- ZNF841 (zinc finger protein 841)
- PLOD2 (procollagen-lysine,2-oxoglutarate 5-dioxygenase 2)
- ABI3BP (ABI family member 3 binding protein)
- PALM2AKAP2 (PALM2 and AKAP2 fusion)
- FNDC3B (fibronectin type III domain containing 3B)
- SMAD3 (SMAD family member 3)
- JARID2 (jumonji and AT-rich interaction domain containing 2)
- SCD (stearoyl-CoA desaturase)
- KLF7 (KLF transcription factor 7)
- ETS1 (ETS proto-oncogene 1, transcription factor)
- AHNAK (AHNAK nucleoprotein)
- AKAP12 (A-kinase anchoring protein 12)
- SOD2 (superoxide dismutase 2)
- IGFBP3 (insulin like growth factor binding protein 3)
- LPP (LIM domain containing preferred translocation partner in lipoma)
- ADARB1 (adenosine deaminase RNA specific B1)
- RUNX2 (RUNX family transcription factor 2)
- GBE1 (1,4-alpha-glucan branching enzyme 1)
- LOXL2 (lysyl oxidase like 2)
- FLNA (filamin A)
- MACF1 (microtubule actin crosslinking factor 1)
- ATP13A3 (ATPase 13A3)
- RAI14 (retinoic acid induced 14)
- HLA-C (major histocompatibility complex, class I, C)
- PCBP2 (poly(rC) binding protein 2)
- SPTBN1 (spectrin beta, non-erythrocytic 1)
- NPM1 (nucleophosmin 1)
- PPP1R15A (protein phosphatase 1 regulatory subunit 15A)
- ENO1 (enolase 1)
- SLC12A8 (solute carrier family 12 member 8)
- FLNB (filamin B)
- ASAP1 (ArfGAP with SH3 domain, ankyrin repeat and PH domain 1)
- CTNND1 (catenin delta 1)
- DTNA (dystrobrevin alpha)
- RPS18 (ribosomal protein S18)
- PLEC (plectin)
- PRRC2A (proline rich coiled-coil 2A)
- MCL1 (MCL1 apoptosis regulator, BCL2 family member)
- CORO1C (coronin 1C)
- B4GALT5 (beta-1,4-galactosyltransferase 5)
- ZMYND8 (zinc finger MYND-type containing 8)
- CEP250 (centrosomal protein 250)
- APP (amyloid beta precursor protein)
- AMPD3 (adenosine monophosphate deaminase 3)
- ICAM1 (intercellular adhesion molecule 1)
- LAMC1 (laminin subunit gamma 1)
- DYNC1H1 (dynein cytoplasmic 1 heavy chain 1)
- GALNT18 (polypeptide N-acetylgalactosaminyltransferase 18)
- EGFR (epidermal growth factor receptor)
- ASPH (aspartate beta-hydroxylase)
- RPL3 (ribosomal protein L3)
- PTPN1 (protein tyrosine phosphatase non-receptor type 1)
- ARFGEF2 (ARF guanine nucleotide exchange factor 2)
- COL7A1 (collagen type VII alpha 1 chain)
- TAS2R14 (taste 2 receptor member 14)
- TNS3 (tensin 3)
- CTNNA1 (catenin alpha 1)
- AGAP1 (ArfGAP with GTPase domain, ankyrin repeat and PH domain 1)
- HPS3 (HPS3 biogenesis of lysosomal organelles complex 2 subunit 1)
- PGK1 (phosphoglycerate kinase 1)
- IGFBP5 (insulin like growth factor binding protein 5)
- TGFB2 (transforming growth factor beta 2)
- PSG9 (pregnancy specific beta-1-glycoprotein 9)
- ITGA3 (integrin subunit alpha 3)
- CNOT12 (CCR4-NOT transcription complex subunit 12)
- PTPRF (protein tyrosine phosphatase receptor type F)
- HIF1A (hypoxia inducible factor 1 subunit alpha)
- CAVIN1 (caveolae associated protein 1)
- STC2 (stanniocalcin 2)
- ACTN1 (actinin alpha 1)
- SAMD4A (sterile alpha motif domain containing 4A)
- MYOF (myoferlin)
- GNPDA1 (glucosamine-6-phosphate deaminase 1)
- HIVEP1 (HIVEP zinc finger 1)
- SH3BP2 (SH3 domain binding protein 2)
- GOLGA3 (golgin A3)
- LHFPL2 (LHFPL tetraspan subfamily member 2)
- CHFR (checkpoint with forkhead and ring finger domains)
- MLPH (melanophilin)
- SDK1 (sidekick cell adhesion molecule 1)
- HSPA5 (heat shock protein family A (Hsp70) member 5)
- RPS12 (ribosomal protein S12)
- CADM1 (cell adhesion molecule 1)
- GYS1 (glycogen synthase 1)
- SLC4A7 (solute carrier family 4 member 7)
- COL3A1 (collagen type III alpha 1 chain)
- ZFP36L1 (ZFP36 like 1 zinc finger CCCH-type)
- RAD51B (RAD51 paralog B)
- NEK6 (NIMA related kinase 6)

Decreased expression (100):
GAPDH, HLA-B, FTL, PABPC1, TXNRD1, DEK, PDIA3, PFN1, CTSD, MT1X, NUCKS1, SMC4, RPS6, MARCKS, CCNL1, C6orf62, GOLGA4, UGCG, P4HB, SLC38A2, HSP90B1, DIAPH3, RPL35A, MAP1LC3B, F3,
HSP90AA1, PKM, VDAC1, FTH1, CENPF, GLS2, YWHAB, MAP4K5, ASH1L, CAPZA1, LOC112694756, PPDPF, MORF4L2, RPL28, NF1, RICTOR, ANKRD17, TRAM1, KPNB1, ZNF207, TOP2A, SRP54, S100A10, SEC61A1, STAU1,
NIPBL, FUS, PSIP1, GRAMD2B, KHDRBS1, TRA2A, IL6ST, HMGB1, FOSL1, MAP1B, VIM, HEG1, NOP58, RHOA, CALM1, RPLP2, TUBA1B, PIBF1, ACTG1, RAB6A, LY6E, GOLGB1, RBPJ, RPL8, LMAN1,
TSC22D2, ENAH, MTDH, RPL7A, TPI1, SLIT2, KTN1, RBM25, SLC7A11, BRD2, SRPK2, NEK7, OLA1, TAOK3, RHOBTB3, ANKRD28, UBA6, KPNA4, USP15, IARS1, ADAM9, NFAT5, WAC, UFM1, ARID4B
